Organism: Homo sapiens
Source: Harmonizome dataset CM4AI KOLF21J CRISPRi Gene Perturbation Atlas
Set type: gene perturbation
Association: gene-gene perturbation associations by differential expression of gene A following perturbation of gene B
Measurement: gene expression by RNA-seq

Increased expression (229):
ATP13A4, PDIA2, HES3, AZGP1, OR10A6, OR10A3, SLC25A41, CXorf65, NME8, NME2, PRICKLE4, OR2Z1, TBX20, SLC22A11, ACR, TAS2R5, SOX5, SPOCK2, CLEC12A, SLC6A2, FAM180A, ZNF560, GJB1, GADL1, MROH2B,
GLRA3, TCP11, NPIPA3, CRYGA, ASGR2, ACY3, FAM9B, UBE2U, BIRC7, PTH2, PAX6, FAM156B, SIGLEC1, TCHHL1, UCN3, LYNX1, HYKK, UNC45B, ZNF804B, IZUMO4, FAM90A12, BGN, MCHR2, ASB11, OTOR,
STX11, KRT86, PIRT, MYPN, LY6K, TMOD4, STING1, ACKR5, DRC11, CIMIP1, CIMAP1D, SPAAR, ACP4, MAJIN, H2AC1, WDR97, PRDM7, LRRN4CL, PTP4A1, SLC22A25, OLAH, AMBN, AMBP, C5orf52, PCDHA3,
RAB44, IL12RB1, UROC1, DMBX1, SMCP, OR10AG1, OR2D3, IL1R1, CLDN22, EXOC3L2, PIWIL2, SLC9A3, IL4, HDC, SLC25A52, VTCN1, CD80, TSKS, URAD, CHI3L2, P2RX1, TBPL2, ATP6V0D2, KLK4, LY6G6C,
KLK2, CXorf58, ERP27, CLEC18B, FNDC9, SERPINB8, GNA15, GP5, BTNL2, EMX2, SLC32A1, FOSB, PRSS55, C2CD4B, CFI, BSPH1, FGB, R3HDML, LYZL1, CD3D, SLC38A3, ZC2HC1B, GPR150, RBBP8NL, TSPAN19,
CYP4B1, PHOX2A, PRSS38, ANKRD30B, ITGB2, KRT40, CEACAM21, ART1, PDCD1LG2, ITGB3, CLEC9A, TMPRSS7, OR2AJ1, TTC16, MRC2, HPF1, MMUT, TMEM265, ABCC3, PAQR6, BGLAP, RIC8A, PXN, CREB3L4, PATJ,
HAX1, GGCT, SUPT6H, ME1, DCK, GRN, SPATS2L, TSGA10IP, NUDCD2, SPMIP9, POLL, FOXI3, PRELID3B, CLNS1A, SPCS1, CAP2, PEG10, TUBB3, ITM2B, FKBP9, GDE1, CTC1, MRPL34, GNA14, GCDH,
RMND5B, PTGER1, CIBAR1, COX7B2, LEPROT, RPL35A, TRIP6, SORBS3, LSM7, GCKR, MIA3, CD52, SLC6A1, GABRD, PRMT1, SPAG7, COG2, ZNHIT1, CLCNKB, RCOR3, RPL12, FAM216A, MAGED2, SMIM26, FSD1L,
PAOX, NRSN2, TTC1, ATP5MF, RPL26, GYPC, TBXA2R, CFAP221, SSR2, FARSB, DPH1, DFFB, BUD23, ELK1, EXD2, MAGOH, SFXN5, SLC25A6, RHBDD3, SNU13, FITM2, SETD9, DYNC2LI1, SLIT1, DCAF7,
LCORL, HSD11B2, TOMM7, PUF60

Decreased expression (102):
C2orf80, RFT1, GH2, RUNX1, ADAP1, ABI3, NPIPA7, LRRC10B, SPINK1, PIK3C2G, LRRC63, MID2, GPRC5D, CA1, LKAAEAR1, ISLR2, FAM216B, ERAP2, SLC39A5, ITIH4, RNF39, TRPV3, COLEC10, FAM167A, TLR7,
TBX3, PRPF40B, PAPOLB, TBC1D3L, HAO2, ELFN2, PCDHGA2, CCR6, KRTAP5-11, APLNR, GJA9, C11orf91, ORC5, KLF5, PRODH, FSCN3, IDI1, CDC6, PPFIA1, FRY, FBXL2, RGS7BP, VSTM2L, ACLY, UBN1,
CEP19, MIS12, HNRNPU, CDK14, FAHD1, PPCS, CDRT4, MYNN, CD70, GALNT7, FGF22, ZFAND3, SLC30A7, CYP4X1, PLCXD2, FHDC1, RSKR, TOR1A, BBS4, MTHFD2L, SORBS2, SYCP3, GLI4, BCL2L2, ZNF462,
CALM3, MSC, ZSCAN25, HORMAD2, SYDE2, PATL2, C5orf58, SPRING1, ARL14EP, KLHL10, CELA2B, PIP5K1C, HMGN5, MPZL2, CCDC136, KCNMB1, SLC22A1, MLIP, LCN2, ADAMTS9, INA, CEND1, RBSN, KMT2B, ZHX1,
FH, LRRC57

Gene list: ZNF7
zinc finger protein 7.  (NCBI Entrez Gene Database, 7553)
